Set: Cytarabine (hydrochloride)_NCI-H2347
Species: Homo sapiens
Database: Harmonizome dataset Tahoe Therapeutics Tahoe 100M Perturbation Atlas
Description: Cytarabine (hydrochloride) perturbation in NCI-H2347 cell line (Tahoe Therapeutics)
Set type: drug perturbation
Association: gene-drug perturbation associations by differential expression of gene following drug perturbation
Measurement: gene expression by RNA-seq

Increased expression (100):
FN1, HSPA5, HSP90B1, NPM1, NAMPT, HSP90AB1, EEF1A1, HNRNPA1, FXR1, MYH9, CCNL1, CTNNB1, PABPC1, ASPH, HSPA8, RPL4, BHLHE40, CANX, MAL2, DHX9, PCBP2, NCKAP1, MATR3, HNRNPA2B1, TBL1XR1,
ARRDC3, DHX15, USP3, FAM13A, EEF2, ELF3, AHNAK, TPM3, UBA6, NFKB1, SDC4, SMG7, CPNE8, BIRC3, CD83, TFG, MAP4K5, ELL2, ZNF292, MYL6, TNIP1, PLEC, PEG10, SPTBN1, DNAJC5,
PAPOLA, EIF4A2, RAD23B, MSMO1, GARS1, DCBLD2, EIF4G2, MAP4K4, CLIP4, CDC73, NUP58, MSN, TXNRD1, DSPP, APP, RBM33, HSPA9, RYBP, MEF2A, YTHDC1, ADAM9, NFKBIA, PDIA6, QKI, ABTB2,
PPP2R2A, HIF1A, TMEM131L, IPO7, PPP1R15B, PRKDC, PPP1R15A, FAR1, IRF6, LRRC1, NAP1L1, NPTN, MTMR3, CD46, PTP4A2, SET, DYRK1A, LYN, EIF4B, TFRC, HYCC1, DSCAM, GLS2, USP12, USP9X

Decreased expression (100):
FTL, TMSB10, ITGA2, GAPDH, PTMA, IFI27, LIMCH1, FBXO32, S100A6, CSTB, IFI6, SOX4, EIF1, EXT1, LMO7, IGFBP3, SAMD4A, TM4SF1, S100A10, TPT1, IFITM1, ACTG1, IFITM3, WSB1, ZFP36L1,
LPP, RPL35A, ISG15, BASP1, P4HA1, POTEF, MT2A, HLA-A, SMURF1, ERBIN, ZSWIM6, LAMB3, NPEPPS, TPM4, RALGPS2, TMEM165, GNAS, ACBD3, RPL34, MYO1E, HLA-B, CCND1, MDK, S100A9, RAB7A,
KDM5B, RAB11FIP1, ALCAM, LY6E, VIM, SACK1A, RRBP1, HMGA1, UBE2H, RPLP1, RPLP2, EFNA5, RPS29, AP3B1, HSPB1, ARID4B, TMSB4X, TMEM263, ITCH, TANC2, INPP4B, UBC, MYO6, LMNA, ABL2,
TXNIP, CD2AP, SEC31A, RPS13, RASAL2, SH3KBP1, RPS19, F3, RAI14, TPI1, RPS23, RPL8, GBE1, PARP14, ARHGAP5, CD63, RPS24, GPRC5A, IGF2BP2, MX2, F11R, CDCP1, NIPBL, GOLGB1, RBM47
